# prednicarbate-5119

Organism: Homo sapiens
Source: Harmonizome dataset CMAP Signatures of Differentially Expressed Genes for Small Molecules
Set type: small molecule perturbation
Association: gene-small molecule associations by differential expression of gene following small molecule perturbation
Measurement: gene expression by microarray

Increased expression (100):
AASS, ADGRB1, ANGPTL4, AOC2, APBA3, ATP1A2, ATP1A3, B3GALT2, BDKRB2, C1orf54, CACNG1, CACNG5, CADM3, CAMK2B, CD40, CD82, CEACAM5, CHI3L1, CLBA1, CMKLR2, CPA2, CROCCP3, CYP2E1, CYP2J2, CYP3A5,
DCTN2, DGCR2, DKKL1, DMP1, DOK4, DTNA, DTX2, DUSP1, ELK4, EXOG, FABP4, FDPS, GABBR2, HOXD13, HRH2, HSPA12A, IBA57, ICA1, IGHD, ING4, IRAK3, ITGB7, KCNJ12, KRTAP1-3, LENEP,
LINC02249, LMOD1, LTC4S, MAL, MFAP5, MPPE1, MUC4, MUC5AC, NNMT, NOS1, OAZ3, PAX2, PHLDA3, PLXNC1, PRLR, PRSS53, PSMB1, PTGDS, PTGER3, PTPRH, RBBP9, RCE1, RGCC, RGS12, RIPOR2,
RPS4Y1, SAA3P, SCN1A, SCN9A, SCNN1A, SERGEF, SFTPB, SLC24A1, SLC7A8, SNCG, SNTB1, SPACA9, SRPK3, STK38, TBX2, THSD4, TMEM231, TMPRSS4, TNFAIP2, TRPC7, ULBP1, URB1, XAF1, ZC3H7B, ZNF484

Decreased expression (98):
TRIM52, BFSP1, SMARCD3, TBXAS1, IL24, SLC26A6, SLC35F6, PGPEP1, CISH, PER3, MGC12488, OR7E47P, PRKG2, NXPH4, KIAA0319L, PTGFR, ZNF671, APOLD1, PEX26, ADAMTS1, UBQLN4, ADGRB2, ATAD5, RAB3A, GTF2I,
CYP7B1, STK16, GPRIN2, SHPK, TXK, WDR33, CEMIP2, EMSY, DEF6, FUZ, SCUBE3, GPR39, ZBTB25, TBX19, DENND4A, KDM5C, NFKBIL1, MUC3B, ZFP30, ARID3B, RPL23AP32, ARHGAP10, C9orf40, GUSBP3, ZNF197,
USP27X, ZNF84, NACA2, NOD1, BBS1, QSER1, DCAF17, NPY1R, PLAU, SCIN, BCL2L2, LRRC61, TENM4, MCC, ECM1, PALMD, SND1-IT1, ALDH1B1, SMARCB1, H1-6, MBTD1, BTC, CLDN15, AMDHD2, ZNF225,
POLL, NEAT1, PIGZ, MX1, SLC46A3, FZD8, CTSO, ZBTB48, ZW10, ZBTB6, CHST10, LRRC37A3, SEMA3A, LYPD1, EPHB3, FBXW7, TRAPPC14, EDIL3, ZNF286A, ZNF74, PCOLCE, RNF31, RNF126P1
